# BRD-A24396574_celastrol_MCF10A_3_h_1.11_um

Organism: Homo sapiens
Source: Harmonizome dataset LINCS L1000 CMAP Signatures of Differentially Expressed Genes for Small Molecules
Set type: small molecule perturbation
Association: gene-small molecule associations by differential expression of gene following small molecule perturbation
Measurement: gene expression by L1000 assay

Increased expression (84):
- TXNRD1 (thioredoxin reductase 1)
- ADGRG2 (adhesion G protein-coupled receptor G2)
- TUBB2A (tubulin beta 2A class IIa)
- SH3BP5 (SH3 domain binding protein 5)
- GPX2 (glutathione peroxidase 2)
- AKR1B10 (aldo-keto reductase family 1 member B10)
- P4HA2 (prolyl 4-hydroxylase subunit alpha 2)
- HSPB8 (heat shock protein family B (small) member 8)
- DNAJC12 (DnaJ heat shock protein family (Hsp40) member C12)
- SERPINA3 (serpin family A member 3)
- ABHD4 (abhydrolase domain containing 4, N-acyl phospholipase B)
- BAMBI (BMP and activin membrane bound inhibitor)
- BAG3 (BAG cochaperone 3)
- STMN2 (stathmin 2)
- CSRP2 (cysteine and glycine rich protein 2)
- S100A7 (S100 calcium binding protein A7)
- BEX1 (brain expressed X-linked 1)
- TBX3 (T-box transcription factor 3)
- PLIN2 (perilipin 2)
- ASNS (asparagine synthetase (glutamine-hydrolyzing))
- STC2 (stanniocalcin 2)
- HMOX1 (heme oxygenase 1)
- AZGP1 (alpha-2-glycoprotein 1, zinc-binding)
- 1060P11.3
- MAP1B (microtubule associated protein 1B)
- CHAC1 (ChaC glutathione specific gamma-glutamylcyclotransferase 1)
- TMEM47 (transmembrane protein 47)
- LBH (LBH regulator of Wnt signaling pathway)
- CHORDC1 (cysteine and histidine rich domain containing 1)
- PLS3 (plastin 3)
- HPGD (15-hydroxyprostaglandin dehydrogenase)
- FGG (fibrinogen gamma chain)
- TCEAL9 (transcription elongation factor A like 9)
- SLC7A11 (solute carrier family 7 member 11)
- MAFB (MAF bZIP transcription factor B)
- SQSTM1 (sequestosome 1)
- HSPA8 (heat shock protein family A (Hsp70) member 8)
- RND3 (Rho family GTPase 3)
- ALDH3A1 (aldehyde dehydrogenase 3 family member A1)
- TFPI2 (tissue factor pathway inhibitor 2)
- CHI3L2 (chitinase 3 like 2)
- HSPA6 (heat shock protein family A (Hsp70) member 6)
- PIR (pirin)
- CTSE (cathepsin E)
- ATF3 (activating transcription factor 3)
- KRT19 (keratin 19)
- ZC3HAV1 (zinc finger CCCH-type containing, antiviral 1)
- HSPE1 (heat shock protein family E (Hsp10) member 1)
- PMAIP1 (phorbol-12-myristate-13-acetate-induced protein 1)
- NQO1 (NAD(P)H quinone dehydrogenase 1)
- MLLT11 (MLLT11 transcription factor 7 cofactor)
- GATA3 (GATA binding protein 3)
- CEP15 (centrosomal protein 15)
- AUTS2 (activator of transcription and developmental regulator AUTS2)
- TAGLN (transgelin)
- UCHL1 (ubiquitin C-terminal hydrolase L1)
- DNAJB1 (DnaJ heat shock protein family (Hsp40) member B1)
- SFRP1 (secreted frizzled related protein 1)
- SNAP25 (synaptosome associated protein 25)
- HSPH1 (heat shock protein family H (Hsp110) member 1)
- CLGN (calmegin)
- SERPINH1 (serpin family H member 1)
- TSPAN13 (tetraspanin 13)
- DCN (decorin)
- PRKCB (protein kinase C beta)
- CHI3L1 (chitinase 3 like 1)
- CD52 (CD52 molecule)
- JMJD6 (jumonji domain containing 6, arginine demethylase and lysine hydroxylase)
- COL6A2 (collagen type VI alpha 2 chain)
- DDIT3 (DNA damage inducible transcript 3)
- ITM2A (integral membrane protein 2A)
- SLC2A3 (solute carrier family 2 member 3)
- GCLM (glutamate-cysteine ligase modifier subunit)
- SLC7A7 (solute carrier family 7 member 7)
- GJA1 (gap junction protein alpha 1)
- ALOX5 (arachidonate 5-lipoxygenase)
- AKR1C2 (aldo-keto reductase family 1 member C2)
- AKR1C1 (aldo-keto reductase family 1 member C1)
- HSPB1 (heat shock protein family B (small) member 1)
- C1S (complement C1s)
- TMEM97 (transmembrane protein 97)
- DNAJB4 (DnaJ heat shock protein family (Hsp40) member B4)
- KIF14 (kinesin family member 14)
- ME1 (malic enzyme 1)

Decreased expression (45):
- SPAG4 (sperm associated antigen 4)
- APOLD1 (apolipoprotein L domain containing 1)
- ZNF185 (zinc finger protein 185 with LIM domain)
- MYC (MYC proto-oncogene, bHLH transcription factor)
- MT2A (metallothionein 2A)
- HES1 (hes family bHLH transcription factor 1)
- EGR1 (early growth response 1)
- ADO (2-aminoethanethiol dioxygenase)
- THBS1 (thrombospondin 1)
- NOS3 (nitric oxide synthase 3)
- PDGFC (platelet derived growth factor C)
- ADIRF (adipogenesis regulatory factor)
- RNF130 (ring finger protein 130)
- COG7 (component of oligomeric golgi complex 7)
- IL1B (interleukin 1 beta)
- ADRB2 (adrenoceptor beta 2)
- EREG (epiregulin)
- ZBED2 (zinc finger BED-type containing 2)
- CST3 (cystatin C)
- DUSP6 (dual specificity phosphatase 6)
- ALDH1A3 (aldehyde dehydrogenase 1 family member A3)
- NPIPB3 (nuclear pore complex interacting protein family member B3)
- NT5E (5'-nucleotidase ecto)
- EIF5A (eukaryotic translation initiation factor 5A)
- RAB31 (RAB31, member RAS oncogene family)
- LIPG (lipase G, endothelial type)
- PCK1 (phosphoenolpyruvate carboxykinase 1)
- PLCB1 (phospholipase C beta 1)
- MAGEA6 (MAGE family member A6)
- MAGEA3 (MAGE family member A3)
- PTGER4 (prostaglandin E receptor 4)
- KLF6 (KLF transcription factor 6)
- EMP3 (epithelial membrane protein 3 (MAM blood group))
- TXNIP (thioredoxin interacting protein)
- MGLL (monoglyceride lipase)
- IL13RA2 (interleukin 13 receptor subunit alpha 2)
- SORL1 (sortilin related receptor 1)
- CARD10 (caspase recruitment domain family member 10)
- PDGFA (platelet derived growth factor subunit A)
- GOLM1 (golgi membrane protein 1)
- FLT3 (fms related receptor tyrosine kinase 3)
- BLNK (B cell linker)
- AREG (amphiregulin)
- NFKBIA (NFKB inhibitor alpha)
- IER3 (immediate early response 3)
